Organism: Homo sapiens
Source: Enrichr library LINCS L1000 Chem Pert
Set type: genes differentially expressed after treatment with a drug or compound
Resource: https://clue.io/

Up-regulated or higher (72):
AASS, ADRA1A, AFF1, AGRN, AKT1, ANKMY1, AP2S1, APC2, ARHGAP26, ASCL1, BCKDK, BCL10, BCR, BIRC2, CCDC144A, CCND1, CDKN2D, CETN1, CLCNKB, CNPY3, COPZ2, CREM, CUL9, DCAF11, DTL,
EFCAB11, EHD3, EPAS1, FAM234B, FERMT2, FN1, FUBP1, GABBR2, GPAA1, GRN, GTF2H3, HEY1, HNRNPA3, ICA1, IFI44L, IPO9, ITSN2, JAG2, JUN, KIF5B, KIF5C, L1CAM, LOC100508797, LOX, LRCH1,
MAPRE3, MFNG, MIS18A, NPHS1, NR0B1, NR0B2, PLCE1, PLS1, PPFIBP2, PPIA, PPP1R14B, PPP2R5D, PTK2B, RNH1, SGF29, STX1A, SYNGR3, WASHC3, ZNF148, ZWILCH, ZWINT, ZXDB

Down-regulated or lower (22):
- IPO13 (importin 13)
- AMDHD2 (amidohydrolase domain containing 2)
- SESN1 (sestrin 1)
- FBXO38 (F-box protein 38)
- NPRL2 (NPR2 like, GATOR1 complex subunit)
- AP3S2 (adaptor related protein complex 3 subunit sigma 2)
- EPRS1 (glutamyl-prolyl-tRNA synthetase 1)
- DNAJC9 (DnaJ heat shock protein family (Hsp40) member C9)
- TNFRSF4 (TNF receptor superfamily member 4)
- CD86 (CD86 molecule)
- CALM1 (calmodulin 1)
- ALDOA (aldolase, fructose-bisphosphate A)
- PSIP1 (PC4 and SRSF1 interacting protein 1)
- MRPL19 (mitochondrial ribosomal protein L19)
- COPB2 (coat protein complex I subunit beta 2)
- AOX1 (aldehyde oxidase 1)
- APPBP2 (amyloid beta precursor protein binding protein 2)
- CDK2 (cyclin dependent kinase 2)
- CLEC1B (C-type lectin domain family 1 member B)
- OXCT1 (3-oxoacid CoA-transferase 1)
- SCP2 (sterol carrier protein 2)
- LYRM1 (LYR motif containing 1)

Set: CPC009 A375 6H-BRD-K52321331-10.0
